# IAH1

Organism: Homo sapiens
Source: CM4AI KOLF21J CRISPRi Gene Perturbation Atlas, Harmonizome

Up-regulated genes (224):
FOXN4 TPPP SYNE3 USP22 DUSP28 HAMP ZNF32 GPT SKI KHDC3L VPREB3 FGL2 KLHL33 XK ENTPD3 SPINK6 MTTP SAMD11 IRF1 TAL2 B4GALNT2 UBE2U ADAM7 PCDHB6 EZHIP
PRR29 TM2D3 STAMBP ICAM5 CD8B ACSM2B OOSP1 DSCAML1 NRROS PLPP5 TP63 SPAG4 TCERG1L TRIM15 GREM1 AVPR1A FLI1 FIBIN ANK3 TMPRSS3 TRPC7 ALPK2 TMEM88 COPZ2 H2BC3
RANBP2 LEP OR13A1 IL6 SLC9A3 TMEM121 CRTAM DIO1 SCRT1 AICDA CD68 ENTPD8 G0S2 SYCP2 MS4A12 CD300LF TMEM235 IL19 NME5 NFIL3 APOBEC3H WEE1 ANKRD54 ZNF827 BTNL9
KLHL41 TMPRSS12 SAMD7 PRDM2 TBX20 WDR7 HAT1 UCK2 DGCR6 UCP1 ADK ARHGAP36 ADAMTSL2 EYA2 LIPC AGTR1 TF SHISA3 LMX1A TMEM225B RRP7A FAM86B2 FCMR CCN6 PSMD12
SH2D6 GNG8 CRISP1 ZNF804A ACSM1 ZBTB3 LHX5 CDH26 GPR17 DND1 RGPD1 ERICH6 ZNF322 JDP2 GPR55 RAB36 SF3B1 NR0B1 BEND6 OR10A2 EMP1 SUN3 CYP3A43 INTS2 PDE10A
MAG TMEM132C CLDN5 RHBDL3 EBF3 LILRA4 FAM167A DNAAF1 SFXN3 EBLN1 NOX3 TACR2 ZAP70 REV1 DPRX GDPD3 RPL3L GOLGA8N LASP1NB ERVW-1 NXPE2 LMOD1 BMP5 OPN1SW BBS12
SOST HRCT1 UBE2R2 VAX2 EID3 CTXN3 SLC30A4 KPNA4 EFCAB12 LY86 SH3TC2 HELT BAAT LMO1 NEU4 CABP5 DLL4 ACHE DLX3 AOC1 CLNK IQCN FAF1 CES2 ERN2
DEFB136 FOXJ1 H1-5 VIT LPAR5 ARRDC2 FRG2C DUSP26 CFAP65 LDHAL6B MUC20 HNRNPL CXCL2 PROX2 KL CIMIP5 MICALL2 SDR9C7 TMPRSS13 FAM209A P2RY2 RTP3 DNAAF19 GPR149 SPMAP2L
TGOLN2 KCNE2 COX7B2 TMEM82 CCDC121 TMEM108 CAMK2A TRIM55 NOL3 INSYN1 KLK6 SLA FGF16 CNGB3 RASA4B MPHOSPH8 STK38 HORMAD1 CHCT1 KLLN CNR2 CNTN2 INHBC CAPN14
